Set: CPC014 A375 6H-gr-237-10.0
Species: Homo sapiens
Database: Enrichr library LINCS L1000 Chem Pert
Set type: genes differentially expressed after treatment with a drug or compound
Resource: https://clue.io/

Up-regulated or higher (45):
GGCX, RTN3, MEIS3P1, PDE6G, ZZZ3, ALDH3A2, PUM2, ACKR4, ZZEF1, CYP51A1, RREB1, MAP2K2, LY75, ASB6, HTR2C, C2CD5, NPM1, NBR1, FBXO9, URI1, KRT10, CCR9, MT1G, BTF3P11, HNRNPH2,
MTMR7, ATAD2, TNFRSF25, EPOR, ARIH1, MNAT1, COLGALT2, APBA1, NCR3, NPEPL1, SLC14A2, PPFIBP2, NOL7, C5, HSD17B11, PPARG, HTR3A, RPA1, CBLL1, REEP4

Down-regulated or lower (23):
AAK1, ATF7IP, ATXN7L1, BRD3OS, CADM4, CASKIN2, CYLD, CYP1A1, DKC1, DNAJC1, DNTTIP2, GABBR1, ITGA6, LINC00472, LOC100499177, MBNL1, MLNR, MTHFD2, NR3C2, OTOF, OXCT1, QTGAL, ZNF10
